BRD-K40474424
Homo sapiens, Harmonizome dataset LINCS L1000 CMAP Chemical Perturbation Consensus Signatures

Set type: small molecule perturbation
Association: gene-small molecule associations by differential expression of gene following small molecule perturbation
Measurement: gene expression by L1000 assay

Increased expression (248):
TMEM50A RUNX1T1 DNAJC6 GAREM1 ZBED2 ARID4B KIF16B TMF1 PIN1 SLC2A11 RHD CDH12 SEC24C TBX3 PTGER4 ZBTB10 CXCL14 C1S LHFPL6 ZBTB43 OSBPL10 RAI2 GYPE ADAM12 PPFIA1
DIRAS2 TRMT44 MAGEA11 FBLN5 SMG1 ZNF426 ZNF696 SAMD4A SEC63 ECH1 ZNF432 FAM50A DIO2 ECM2 HMG20B RALA ITIH5 CLCC1 ADAMTS5 SNX24 CNTN6 LPCAT1 DNM1L SLC10A3 SASH1
ZC2HC1A PCBD1 PRKD2 AHNAK2 FAM193A EFNB2 FZD1 CANT1 SLC61A1 LZTR1 IKBKG CNTN5 FAM13B SMPDL3A GYPA ARFGEF1 TRAF6 GLP2R MTTP ICE1 SDHA RAB11FIP3 ZBTB24 TRIM9 SYNJ1
PAXIP1 TNFSF10 RORB SHANK2 JRKL INPP4A APC TCEAL4 ZKSCAN5 ISLR TSPYL4 KCNAB1 MYO5A MAP3K6 SLC30A1 USP8 SLC34A2 AMPH SLC75A1 ZNF419 TP53BP1 ACSL6 SUB1 RPL37A PRKG1
CACNA1D ACE2 TFAP2C TMEM267 PI4K2A MAGI2 TTC28 DOCK3 CSPG5 MORC1 IRF1 TRIB3 KIN ANXA3 FAAH CCND1 MECP2 CYLC1 PNMA2 ROCK2 ITSN1 YARS2 SLC7A9 TOGARAM1 LRP2
DDX5 ZNF512B MAPK9 TNIP2 CEP72 S100A13 OCEL1 QPRT DYNC2LI1 KLF8 TUBGCP5 VSTM4 KLHDC2 ZNF12 PITPNA ZZEF1 TYMS FKRP GOLGB1 DHRS11 GBA3 ZNF34 SYF2 CSNK1E PLEKHA5
TRMT9B WAC ZNF7 ITSN2 RB1CC1 SDHAP1 ADGRB3 PRDM4 ING3 JADE3 SPARCL1 COPB2 WASL SGPL1 FMR1 TAGLN ACAD8 BPTF C1R SPATA7 TSPAN12 IGF1 TUBB2A ZNF16 RBM41
CISH MFAP5 SRSF4 TRADD LGR4 FAM110B NR1D2 IRF4 FMO1 ZNF623 MINDY2 SLC38A10 MICAL3 DCAF1 SBSPON MTG1 STXBP2 CCN3 ATP6V0E2 AVIL LINC01587 NFIB RNF4 MYO1D RBM42
OLFM4 SLC24A3 UBE2J1 BCAP31 TXLNA APOL1 ZNF302 OLFML1 HAVCR1 RHOF TBC1D2B SKIL DMC1 CCZ1B DSG2 MCUR1 RPL6 SIRT7 MFAP4 BAG5 ZNF271P TRAF5 MROH9 ZW10 TRIM29
KRT14 SOWAHC POGLUT2 RAB8A LIMCH1 MYLIP HES1 HSP90AA1 CXCL10 ZNF770 MYLK ZNF706 SFPQ FBLN2 SUSD6 RYBP PCSK5 TUBGCP4 MAEA STAT6 CD320 NIPBL MYH10

Decreased expression (548):
PROP1, SLC66A1, ART1, ADAM20, SYPL1, TAPT1, DLX4, EMX1, PRKACA, C11orf16, SLC13A4, FRS3, KCNE2, HTR1B, SOCS7, CD19, RSPH6A, FBXW10B, IL23A, DSCAM, AQP6, CNPY3, COQ3, HOXD10, AMHR2,
KCNJ1, CLDN14, MAST1, OPRD1, RAMP2, POPDC3, ATP2C1, ACTN2, NT5M, MEPE, RCVRN, BRME1, MYCN, MGAT5, FSHB, SSX3, NOX5, RPL3L, MAP3K10, GCGR, PACC1, KIR2DS4, CBLIF, CD33, CHAT,
TSPAN8, TSPAN32, GH2, SEMA7A, HOXC8, AVP, SLC5A7, CACNG1, FOXN1, NPFFR1, DUSP13B, MYCNOS, GP2, ULBP1, APOBEC2, AMBN, HOXB1, GRM2, FNDC8, SMCP, DDX25, SLC19A4P, GABRB2, SIX3, OR1A1,
HTATSF1, DNAH3, GJA8, PIK3R5, GLRA2, BIN2, MELTF, FGF6, SLC14A2, TSPY1, GGTLC2, KRT33B, CSH1, TFAP4, KCNA2, RARB, ACTN3, CRYGD, SIGLEC9, TRIM46, NPPA, WNT16, RPL5, BECN1, CLCNKB,
VAV1, FGR, NTSR1, PHKG1, KIR2DL1, LINC01260, SLC5A5, KLHL11, PRRX2, SCN3B, CATSPERZ, NKX6-1, KCNC4, GDF5, CNTFR, PRAMEF10, SSBP3, TPSD1, CHST4, ZKSCAN3, CCKAR, DCBLD2, CTNNA3, GRIN1, BARX1,
KRT83, GAST, KCNS1, LTB, ST8SIA3, CCNK, FAM153A, P2RX2, SOX21, NECAB2, BMP10, CRYBB3, TSNAXIP1, GPR3, PRRG3, NME8, TBXAS1, OR1D2, SSTR3, CPAP, FGF5, ITGAX, SCN4A, HPX, ITIH4,
CNTN2, POLR1C, RAB3D, PMFBP1, RFX1, ATP1B1, CARD14, BTF3, ASCL3, MROH7, KCNJ5, TLX1, MCM3AP-AS1, FOXE3, SPATS2, NOS1, CR2, SIDT1, GJB4, MRPS10, CCNB1IP1, SSTR4, MYBPC3, CD8B, P3H2,
TFDP3, TMEM59L, RAP2C, ATF6B, CA6, DLEC1, GJD2, PAFAH1B2, TAGLN3, ERN2, PPIL6, IGSF1, MRPL2, CLCN1, YIPF2, POM121L2, KLKB1, PRR34, NRGN, SLC11A1, OTOF, LHX3, COX6A2, ATP4B, GPSM3,
MEA1, RGR, CCIN, NCAPD2, GFRA4, CACNA1S, CAV3, EDA2R, PXMP4, NCR2, MAP3K19, MYO10, HCRTR1, SLC13A2, C11orf21, GNG3, ITGB6, SSX7, MYH6, KRTAP1-3, CMKLR1, AIF1, FOXH1, KLF15, AGL,
PITX3, VWA7, BPIFA1, KHSRP, ADIPOR2, CD37, MYO16, CYP2E1, PRAMEF12, HAS2, OR10C1, POP1, GHRH, ACSL4, PRAMEF11, CMPK1, CHRM4, SLC13A3, NVL, GRM4, CLDN18, PTBP3, P2RX6, GPR173, C1orf105,
FZD9, GPR75, TNFRSF13B, C5, CA14, PTCH2, REXO5, VRTN, DOCK2, KIR3DL1, TLL2, B3GALT1, PAK3, AMELY, LINC03124, TNFSF8, TM9SF4, CACNA1F, HEYL, CD48, HYAL1, ADRB1, FZD8, APBB1IP, CASR,
SERPINA4, TP73, TNNI3K, AGPAT3, AQP2, ATP5MC1, OR7C1, CBX2, SLC22A8, HTR5A, DPH5, CCDC70, PRPH2, TNK1, TMC7, UMOD, GPR135, MRAS, PPP1R2C, GRK4, CXCR1, B4GALT1, VNN2, TIMM22, SPANXD,
LST1, TRIM17, ANKRD2, BFSP1, AKAP6, FOXA2, RPRM, FCER2, MTNR1B, PRRG2, LINC00652, ABCA4, PPP1R1A, NOCT, DOK3, NT5DC3, SERPINE1, TBXT, PTPN22, HOXC11, PPFIA2, PRSS22, DAPK2, AKAP3, TEX28,
FHL3, RPL19, PLEKHA8P1, H1-4, CRLF1, TREML2, MAPRE1, KREMEN2, PRDM8, CACNG2, TNNT3, IL36R, UCHL3, ATP12A, H2AP, GPR68, INCENP, C8A, CD8A, HLA-DOA, CABP2, CNGB3, HCN2, ZNF324B, FOXL1,
PRB1, GAS8-AS1, ZNF771, GSTCD, SYNGR4, MYDGF, KIR3DL3, EDA, GLRA1, TBX10, TGM5, ITGA2, MYL11, RASA3, PFKFB4, PRLH, FGF22, CXCL3, GFRA3, SIM2, KCNN3, ADAM5, PAM16, GNB3, ST3GAL4,
AVPR1B, CPN1, LILRB3, DPEP2, BRD7P3, TP53TG5, SOX14, PDIA2, KCNQ1DN, ATP5IF1, ALX4, ARHGAP26, MS4A5, NBR2, CHRNA4, ARHGAP28, MYRF, MYF6, CHRNA3, GPR35, ERN1, RBPJL, COLGALT2, HSPB3, CREB3L1,
SESN1, SLC35D2, MOS, TFCP2L1, MTNR1A, CA7, BEST1, TMSB4Y, TDRKH, PGAP4, NDST4, GH1, PRPS1L1, CHIA, MYBPH, FSD1, MUC5AC, KCTD20, MTSS2, HIPK2, EMC1, TEX13B, CAMKV, OR2F1, PGC,
VENTX, CD1D, CRYGA, DTX2, MTHFR, NFE2L3, CBL, STX10, PLA2G10, SEMA4G, TNPO1, MYOT, CYP4F12, SLC12A6, LGI2, CIAO3, SPTSSA, RPS11, HOXB8, LIPF, GABRR2, OTUD7B, CUL9, FGL1, PLCG2,
MYL7, RDH16, SUPT3H, TMC5, HSF4, ARR3, FOXI1, SLC7A7, RAB40C, C8B, HES2, ADRB3, APH1B, SERTAD2, C1QL1, ALPL, DPF1, PYGM, HADHA, TMED1, CCRL2, ZBTB7B, GPR31, LENEP, ABO,
KLHL1, ZNF215, FOXG1, APOBR, KANSL3, ASGR2, KCNK7, ATP4A, TMED10, LLGL1, CD1A, CRHR2, CD300A, EFCAB14, GNMT, BCL11A, ARHGEF9, ZNRF4, IQSEC2, ODF1, DCAF4, EDAR, AGFG1, STYXL1, SCNN1B,
ALDH2, KCNQ4, PTPRO, GP9, TUB, DENND6B, DDN, H1-3, ATP2A1, CA9, PDE1B, TRHR, KIF25, CPNE7, PI15, URI1, CEACAM4, KCNQ1, WNT10B, FES, DHFR, CBFB, PSMD4, CRYAA, PITPNC1,
RDH8, SATB1, FANCE, CD38, HTR1D, SPMAP2, DAB1, ADAM11, DLX6, KCNN1, FKBP8, AGPAT4, EMILIN2, PDE7B, SMARCC1, AK5, ERBIN, CD302, GRPR, GRAP2, BCL2L10, ZNF76, SIGLEC15
